Organism: Homo sapiens
Source: Enrichr library LINCS L1000 Chem Pert
Set type: genes differentially expressed after treatment with a drug or compound
Resource: https://clue.io/

Up-regulated or higher (127):
GLRX RAMP1 DCTD ROBO1 LGALS3 PEG3 TGFBI IFI30 CD47 ARG1 PLK2 STK26 SQSTM1 RIPK2 TMEM45A TESC PSMB9 MTSS1 NEDD4L P3H2 IFNGR1 SOD2 TNFAIP2 BASP1 TUBB6
CSGALNACT1 AVPI1 SIK1 EIF5A AREG HLA-F SLC30A1 SLC39A8 TIPARP PON3 KYNU H2BC5 BTG3 EEF1A2 BIRC3 CEMIP2 STAT1 LORICRIN NFKBIA IL32 GULP1 HLA-B LYN TNIP1 MT1E
ICAM1 CTSL HMGCS1 AHNAK2 FASTKD5 SERPINB7 AKAP8L SLC35G2 H2AC6 PLAU HAL AURKA CDSN SERPINA1 WASHC4 SPINK1 DLK1 RELB CXCL8 FLG FZD5 FNDC3B PCDH9 PTP4A1 SPP1
C2CD2 CXCL10 CXCL5 PYGL MSLN TUBB2A ISG15 SQLE MT1H QPCT HLA-C ERO1A CD83 CEMIP SLC38A2 PTRH2 H2BC12 TIMP1 NPTX2 CCL20 RGS2 CDKN1A SLC26A2 EMP3 LDLR
GSTO1 MICB SLC2A6 CHI3L1 HOPX TYRP1 RFK TAP1 LPGAT1 ATP2B1 ZFP36 PSMB8 DUSP1 FADS1 IRS2 LAMC2 CTSS HTATIP2 GPX1 PAM TENT5A IER3 BEX1 TNFAIP3 MMP9
MT1HL1 DUSP4

Down-regulated or lower (124):
- ABCA8 (ATP binding cassette subfamily A member 8)
- ACTA2 (actin alpha 2, smooth muscle)
- ADD3 (adducin 3)
- ALDH1A1 (aldehyde dehydrogenase 1 family member A1)
- ALDH1A3 (aldehyde dehydrogenase 1 family member A3)
- ALDH3B2 (aldehyde dehydrogenase 3 family member B2)
- APOD (apolipoprotein D)
- AQP1 (aquaporin 1 (Colton blood group))
- AQP3 (aquaporin 3 (Gill blood group))
- ARPC1B (actin related protein 2/3 complex subunit 1B)
- ATP6V0E2 (ATPase H+ transporting V0 subunit e2)
- ATP8A1 (ATPase phospholipid transporting 8A1)
- AUTS2 (activator of transcription and developmental regulator AUTS2)
- BHLHE41 (basic helix-loop-helix family member e41)
- BLNK (B cell linker)
- C1QB (complement C1q B chain)
- C1QTNF3 (C1q and TNF related 3)
- CALM1 (calmodulin 1)
- CAMK2N1 (calcium/calmodulin dependent protein kinase II inhibitor 1)
- CCL19 (C-C motif chemokine ligand 19)
- CCNA2 (cyclin A2)
- CEP15 (centrosomal protein 15)
- CFD (complement factor D)
- CH25H (cholesterol 25-hydroxylase)
- CHRDL1 (chordin like 1)
- CILP (cartilage intermediate layer protein)
- COL14A1 (collagen type XIV alpha 1 chain)
- COMP (cartilage oligomeric matrix protein)
- CORO1A (coronin 1A)
- CRABP2 (cellular retinoic acid binding protein 2)
- CRIP2 (cysteine rich protein 2)
- CRISP3 (cysteine rich secretory protein 3)
- CRYAB (crystallin alpha B)
- CX3CR1 (C-X3-C motif chemokine receptor 1)
- CXCL12 (C-X-C motif chemokine ligand 12)
- CXCL13 (C-X-C motif chemokine ligand 13)
- DPYSL3 (dihydropyrimidinase like 3)
- EFEMP1 (EGF-like fibulin extracellular matrix protein 1)
- EFHD1 (EF-hand domain family member D1)
- EFS (embryonal Fyn-associated substrate)
- EHF (ETS homologous factor)
- ELF3 (E74 like ETS transcription factor 3)
- ELN (elastin)
- EPCAM (epithelial cell adhesion molecule)
- ERBB3 (erb-b2 receptor tyrosine kinase 3)
- ESRP1 (epithelial splicing regulatory protein 1)
- FABP4 (fatty acid binding protein 4)
- FAM174B (family with sequence similarity 174 member B)
- FGFR3 (fibroblast growth factor receptor 3)
- FLNB (filamin B)
- GABRP (gamma-aminobutyric acid type A receptor subunit pi)
- GALNT12 (polypeptide N-acetylgalactosaminyltransferase 12)
- GLUL (glutamate-ammonia ligase)
- GNAI2 (G protein subunit alpha i2)
- GSN (gelsolin)
- HADH (hydroxyacyl-CoA dehydrogenase)
- HOXB6 (homeobox B6)
- HOXB7 (homeobox B7)
- HOXC10 (homeobox C10)
- HS3ST1 (heparan sulfate-glucosamine 3-sulfotransferase 1)
- HSPB1 (heat shock protein family B (small) member 1)
- IGHD (immunoglobulin heavy constant delta)
- IGSF3 (immunoglobulin superfamily member 3)
- JCHAIN (joining chain of multimeric IgA and IgM)
- KAZN (kazrin, periplakin interacting protein)
- KLF4 (KLF transcription factor 4)
- KRT13 (keratin 13)
- KRT18 (keratin 18)
- KRT19 (keratin 19)
- KRT4 (keratin 4)
- LDLRAD4 (low density lipoprotein receptor class A domain containing 4)
- LOX (lysyl oxidase)
- LRP10 (LDL receptor related protein 10)
- LRRC15 (leucine rich repeat containing 15)
- MB (myoglobin)
- MGP (matrix Gla protein)
- MSRB2 (methionine sulfoxide reductase B2)
- MUC4 (mucin 4, cell surface associated)
- NDRG2 (NDRG family member 2)
- NEDD9 (neural precursor cell expressed, developmentally down-regulated 9)
- NES (nestin)
- NHERF1 (NHERF family PDZ scaffold protein 1)
- NIBAN1 (niban apoptosis regulator 1)
- NREP (neuronal regeneration related protein)
- PAFAH1B3 (platelet activating factor acetylhydrolase 1b catalytic subunit 3)
- PBX1 (PBX homeobox 1)
- PHGDH (phosphoglycerate dehydrogenase)
- PITX1 (paired like homeodomain 1)
- PRKCB (protein kinase C beta)
- PRKCD (protein kinase C delta)
- PROM1 (prominin 1)
- PSPH (phosphoserine phosphatase)
- RAB25 (RAB25, member RAS oncogene family)
- RCAN1 (regulator of calcineurin 1)
- RTN1 (reticulon 1)
- SELENBP1 (selenium binding protein 1)
- SELENOP (selenoprotein P)
- SERPINE1 (serpin family E member 1)
- SLC15A2 (solute carrier family 15 member 2)
- SLC2A4RG (SLC2A4 regulator)
- SMARCA2 (SWI/SNF related BAF chromatin remodeling complex subunit ATPase 2)
- SMARCD2 (SWI/SNF related BAF chromatin remodeling complex subunit D2)
- SORBS1 (sorbin and SH3 domain containing 1)
- SPDEF (SAM pointed domain containing ETS transcription factor)
- SPTLC2 (serine palmitoyltransferase long chain base subunit 2)
- SRPX (sushi repeat containing protein X-linked)
- SSBP2 (single stranded DNA binding protein 2)
- STMN1 (stathmin 1)
- TCFL5 (transcription factor like 5)
- TGFB3 (transforming growth factor beta 3)
- TMSB15A (thymosin beta 15A)
- TMT1A (thiol methyltransferase 1A)
- TOX3 (TOX high mobility group box family member 3)
- TPD52 (tumor protein D52)
- TRIL (TLR4 interactor with leucine rich repeats)
- TRIM2 (tripartite motif containing 2)
- TSC22D3 (TSC22 domain family member 3)
- TSPAN13 (tetraspanin 13)
- UCP2 (uncoupling protein 2)
- VTCN1 (V-set domain containing T cell activation inhibitor 1)
- VWF (von Willebrand factor)
- WSB2 (WD repeat and SOCS box containing 2)
- ZMIZ1 (zinc finger MIZ-type containing 1)
- ZMYND8 (zinc finger MYND-type containing 8)

Gene set: LJP005 SKBR3 24H-PF-477736-10
